Organism: Homo sapiens
Source: Harmonizome dataset Tahoe Therapeutics Tahoe 100M Perturbation Atlas
Set type: drug perturbation
Association: gene-drug perturbation associations by differential expression of gene following drug perturbation
Measurement: gene expression by RNA-seq

Increased expression (100):
- MDM2 (MDM2 proto-oncogene)
- RPS12 (ribosomal protein S12)
- RPS3 (ribosomal protein S3)
- SRRM2 (serine/arginine repetitive matrix 2)
- RPL21 (ribosomal protein L21)
- NPM1 (nucleophosmin 1)
- RPL3 (ribosomal protein L3)
- GOLGA4 (golgin A4)
- RPLP2 (ribosomal protein lateral stalk subunit P2)
- CALB1 (calbindin 1)
- PPFIBP1 (PPFIB scaffold protein 1)
- PTPRR (protein tyrosine phosphatase receptor type R)
- RPS17 (ribosomal protein S17)
- FAT1 (FAT atypical cadherin 1)
- MKI67 (marker of proliferation Ki-67)
- EEF2 (eukaryotic translation elongation factor 2)
- UACA (uveal autoantigen with coiled-coil domains and ankyrin repeats)
- GCNT3 (glucosaminyl (N-acetyl) transferase 3, mucin type)
- AKAP9 (A-kinase anchoring protein 9)
- ITGA6 (integrin subunit alpha 6)
- SREK1 (splicing regulatory glutamic acid and lysine rich protein 1)
- ZNF292 (zinc finger protein 292)
- EIF4B (eukaryotic translation initiation factor 4B)
- ABHD17C (abhydrolase domain containing 17C, depalmitoylase)
- PNN (pinin, desmosome associated protein)
- RPL37A (ribosomal protein L37a)
- MAML2 (mastermind like transcriptional coactivator 2)
- PCBP2 (poly(rC) binding protein 2)
- PTEN (phosphatase and tensin homolog)
- RPS6 (ribosomal protein S6)
- CEMIP (cell migration inducing hyaluronidase 1)
- GPRC5A (G protein-coupled receptor class C group 5 member A)
- PLAC8 (placenta associated 8)
- TXNRD1 (thioredoxin reductase 1)
- HSP90AB1 (heat shock protein 90 alpha family class B member 1)
- FLNB (filamin B)
- ELF3 (E74 like ETS transcription factor 3)
- TOP2A (DNA topoisomerase II alpha)
- TNIP1 (TNFAIP3 interacting protein 1)
- ANP32B (acidic nuclear phosphoprotein 32 family member B)
- SLCO1B3 (solute carrier organic anion transporter family member 1B3)
- DDX60L (DExD/H-box 60 like)
- LUC7L3 (LUC7 like 3 pre-mRNA splicing factor)
- MLEC (malectin)
- TMF1 (TATA element modulatory factor 1)
- RFX3 (regulatory factor X3)
- CDK19 (cyclin dependent kinase 19)
- BACE2 (beta-secretase 2)
- SFPQ (splicing factor proline and glutamine rich)
- TINAGL1 (tubulointerstitial nephritis antigen like 1)
- PRAG1 (PEAK1 related, kinase-activating pseudokinase 1)
- KMT2E (lysine methyltransferase 2E (inactive))
- CENPF (centromere protein F)
- KMT2C (lysine methyltransferase 2C)
- TUBB4B (tubulin beta 4B class IVb)
- RPL17-C18orf32 (RPL17-C18orf32 readthrough)
- PAG1 (phosphoprotein membrane anchor with glycosphingolipid microdomains 1)
- RPL23 (ribosomal protein L23)
- SRRM1 (serine and arginine repetitive matrix 1)
- SLK (STE20 like kinase)
- RIN2 (Ras and Rab interactor 2)
- HMMR (hyaluronan mediated motility receptor)
- PNISR (PNN interacting serine and arginine rich protein)
- ASPM (assembly factor for spindle microtubules)
- HDGF (heparin binding growth factor)
- FOXO1 (forkhead box O1)
- RPL12 (ribosomal protein L12)
- PTBP3 (polypyrimidine tract binding protein 3)
- LCOR (ligand dependent nuclear receptor corepressor)
- ASCC3 (activating signal cointegrator 1 complex subunit 3)
- ANK3 (ankyrin 3)
- RB1CC1 (RB1 inducible coiled-coil 1)
- SEM1 (SEM1 26S proteasome subunit)
- LRRC1 (leucine rich repeat containing 1)
- TBL1XR1 (TBL1X/Y related 1)
- TRIM31 (tripartite motif containing 31)
- SMC4 (structural maintenance of chromosomes 4)
- NKTR (natural killer cell triggering receptor)
- IBTK (inhibitor of Bruton tyrosine kinase)
- MYO6 (myosin VI)
- PTPN12 (protein tyrosine phosphatase non-receptor type 12)
- EIF3A (eukaryotic translation initiation factor 3 subunit A)
- PRELID2 (PRELI domain containing 2)
- TUBA1B (tubulin alpha 1b)
- TRIM15 (tripartite motif containing 15)
- RPL5 (ribosomal protein L5)
- SLFN5 (schlafen family member 5)
- RAB6A (RAB6A, member RAS oncogene family)
- EGLN1 (egl-9 family hypoxia inducible factor 1)
- RPS27 (ribosomal protein S27)
- XPC (XPC complex subunit, DNA damage recognition and repair factor)
- LUC7L2 (LUC7 like 2, pre-mRNA splicing factor)
- SLTM (SAFB like transcription modulator)
- RPL13A (ribosomal protein L13a)
- EIF5 (eukaryotic translation initiation factor 5)
- RPS11 (ribosomal protein S11)
- MON2 (MON2 regulator of endosome-to-Golgi trafficking)
- SRSF11 (serine and arginine rich splicing factor 11)
- CHD9 (chromodomain helicase DNA binding protein 9)
- CCPG1 (cell cycle progression 1)

Decreased expression (100):
RPLP1 HSPA5 CD55 TPT1 LMO7 MYO1E HSPD1 EPS8 ANXA2 RPL35A ACTG1 RPL34 GAPDH KLF5 GMDS SERINC5 ARIH1 PKM LDHA KRT18 RPLP0 RIMKLB EZR FBXO11 ERO1A
SLC7A11 DSG2 LOC112694756 EXT1 ZSWIM6 OXSR1 RPL4 MSI2 DNAJA1 SLC12A2 LAMB3 RPS24 HSP90AA1 TC2N HSP90B1 SLC38A2 CANX CTBP2 CUX1 FRMD5 HNRNPA2B1 LOC102724023 RPL7 CCND2 ZC3HAV1
PGK1 PDE4D TSPAN8 EIF4A2 INTS6 LRRFIP1 S100P THSD4 AP3B1 MYH14 CALM1 LRRC23 PPP3CA PALLD SPINK13 S100A10 NPR2 CATSPERB CEACAM5 DDX5 RPS8 ACTN4 IRF1 SKP1 NUFIP2
HDLBP UGDH PPP1CC PABPC1 ARF1 IFRD1 TAX1BP1 ITPRID2 MYO5B RRBP1 FUS AGAP1 RPL27A SQSTM1 RABGEF1 TAS2R14 PTPRK GNB1 VDAC1 IRF2BP2 ST13 DDX17 ATP2B1 AHNAK FOXO3

Gene list: Docetaxel (Trihydrate)_LoVo
Docetaxel (Trihydrate) perturbation in LoVo cell line (Tahoe Therapeutics)
